MGS32 Murine extraocular age28d mdx v ctl PMID 12874102
Mus musculus, Enrichr library SysMyo Muscle Gene Sets

Study: PMID:12874102
Set type: genes differentially expressed in disease samples or models against controls
Resource: http://sys-myo.rhcloud.com/

Up-regulated or higher (6):
- Lyz1 (lysozyme 1)
- Myl4 (myosin, light polypeptide 4)
- Tnnt2 (troponin T2, cardiac)
- Ccl9 (C-C motif chemokine ligand 9)
- Pnp (purine-nucleoside phosphorylase)
- Errfi1 (ERBB receptor feedback inhibitor 1)
